Set: N-6022
Species: Homo sapiens
Database: Enrichr library LINCS L1000 Chem Pert Consensus Sigs
Set type: genes differentially expressed after treatment with a drug or compound
Resource: https://maayanlab.cloud/sigcom-lincs/#/Download

Up-regulated or higher (238):
ABCG1, ACACA, ACIN1, ACSL3, ACTL6A, ACTN4, AKAP1, AKAP9, AMIGO2, AQP3, AR, ARID1A, BCHE, C1QB, C2CD5, CALR, CAMK2N1, CASD1, CASP3, CCDC86, CCNL2, CD14, CD320, CEBPD, CHI3L2,
CHST1, CIAO3, CLEC7A, CLGN, CNPY3, COBL, COL1A2, COL3A1, COL4A5, COLEC12, CP, CPB1, CPM, CRKL, CSAD, CXCL13, CYBC1, CYFIP2, DAPK1, DBF4, DCLK1, DDX11, DDX3X, DEGS1, DENND4B,
DGCR2, DGCR8, DICER1, DNMT1, DOCK9, EFHC1, EIF1AX, EIF3A, ERBB3, ESF1, FADS2, FASN, FN1, FNDC3B, FRY, FZD10, GALNT7, GOLGA8A, GPATCH8, GRIA2, GZMA, HES1, HK2, HMG20B, HMGB1,
HNMT, HNRNPR, HOXB2, HOXC10, HOXC6, HSPA8, IGF2BP3, IGFBP1, IGFBP5, INAVA, IPO9, IQGAP2, ISLR, JAG1, JAM3, KAZN, KCND3, KCNK3, KCNS3, KDM6A, KIF5B, KMT5B, KRT16, KRT17, KRT18,
KRT7, LAMB1, LAMB2, LDOC1, LIMCH1, LOXL2, LPCAT1, LPP, LRIG1, LRRC1, LUC7L3, LYPD3, MAF, MAGEA12, MAGEA3, MAGEA6, MAN1C1, MAOA, MCM2, MCM3, MCM7, METTL3, MGP, MICALL2, MTA1,
MTF2, MUC4, MXRA5, MYO5C, NAA15, NDP, NEFH, NELL2, NES, NID1, NKX3-1, NLGN4X, NOP56, NOTCH1, NOTCH3, NPIPA1, NPY1R, NRN1, NVL, OBSL1, ODC1, OPN3, OSBPL10, PAXIP1, PBX1,
PBX3, PCF11, PCNA, PDK3, PEG10, PI4KA, PLAAT3, PLAT, PLK1, PLXNB2, PMEPA1, PMP22, PNISR, PNN, PPIC, PPP1R14B, PPP4R1, PRKDC, PRPF19, PXN, RAD9A, RALGDS, RASL12, RBM26, RBM34,
RERE, RIN2, RPL10, RPS4Y1, RUNX1T1, S100A2, SCGB2A2, SELENOP, SERPINA1, SETBP1, SFTPB, SIDT2, SLC20A1, SLC25A14, SLC25A6, SLC29A1, SLC38A1, SLPI, SMARCC2, SMC1A, SMCHD1, SNAP25, SORBS2, SPEN, SPP1,
SREBF1, SSBP2, SSX1, STC1, STIMATE, STK26, SUV39H1, TAGLN, TBL1X, TCF12, TCF4, TCF7L1, TCIM, TFRC, TIA1, TLN1, TLR4, TM4SF1, TMEM45A, TNC, TOP2A, TRPM4, TYMS, U2AF2, UCP2,
USP7, VAMP1, VEGFA, WASL, WEE1, WSB1, WWC3, YBX3, ZBTB35, ZNF12, ZNF146, ZNF580, ZSWIM8

Down-regulated or lower (247):
AADAC, ABCB1, ACVR1B, ADAT1, ADD3, ADH1C, AHSP, AKT3, ALCAM, ALDH1A1, ALDH3A1, ANO10, ANXA1, AOC1, AOX1, APOA1, AQP9, AREG, ARMCX1, ARPC5L, ATF3, ATP10B, AZIN1, B3GNT2, BACE2,
BAMBI, BSPRY, BTG3, CA2, CAPG, CARMIL1, CASP1, CASP4, CCK, CCL22, CCR7, CD44, CD48, CDKN1A, CFLAR, CH25H, COBLL1, COMMD8, COQ8A, CORO1C, COX4I1, COX5B, COX7A2L, CRYAB, CXCL12,
CXCL8, CYBA, CYP2J2, CYP3A4, DEFB1, DEPTOR, DHRS7, DHRS9, DKK1, E2F2, EIF5A, EMX2, EPB41L4B, ESRP1, F2RL1, F3, FAM171A1, FCER1A, FCN1, FGFR3, FHL1, FOSL2, FZD6, G0S2, GAB2,
GABARAPL2, GALNT3, GATA6, GCA, GLUD1, GLUD2, GM2A, GMPR, GNAI1, GNG11, GPER1, GPR137B, GPX2, GSTP1, GYPC, HACD3, HBB, HBD, HBEGF, HERC5, HIGD1A, HLF, HMGCS2, HSD11B1, HSDL2,
HSPA2, HSPB1, HTATIP2, HTRA1, ID4, IFI27, IFI44, IFI6, IFIH1, IFIT1, IFIT3, IFIT5, IFITM1, IFNGR1, IFRD2, IL18, IL1R1, IRF9, IRS2, ISG15, ISG20, ITGA6, ITGB1BP1, KCNK12, KDM5A,
KLF2, KLF6, KLK7, KRT5, LAMP3, LCN2, LGALS1, LGALS3, LGALS4, LPIN1, MAL, MAP1LC3B, MAPK13, MAPKAPK5, MCL1, MDFIC, MFAP3L, MOK, MRPL33, MT1E, MT1F, MT1G, MT1H, MT1HL1, MT1M,
MT1X, MT2A, MTERF3, MUC2, MX1, MYB, MYCL, MYO1B, NLRP2, NMI, NMU, NPTX2, NR3C1, NSG1, OAS2, OAT, OLFM4, OPTN, OXTR, PCDH9, PCSK1N, PCTP, PDCD4, PDP1, PF4,
PFKL, PHLDA1, PHYH, PID1, PIGP, PKP2, PLEK2, PLSCR1, PRKD3, PROM1, PRPF4, PSME1, QPCT, RAB32, RBP1, REEP5, REG1A, REG3A, RHOB, RIDA, RIPK2, RNF11, RPP14, RSAD2, RTP4,
S100A10, SATB2, SERPINB2, SLC1A2, SLC1A4, SLC39A8, SLC67A1, SMAGP, SNCA, SOAT1, SORL1, SP100, SPINK1, SPINK2, SPINK4, SPTBN1, SRPX, SST, STK10, STUB1, TFF1, TFPI2, TGFBR2, THBS1, TIAM1,
TMEM14B, TMOD3, TNFAIP3, TNNT1, TPBG, TPD52L1, TSPAN31, TSPYL5, TST, TTC39A, TUBB2A, TXNDC9, TYRP1, UBE2B, UCHL1, UGCG, UGT2B15, UQCRQ, WIPI1, XK, YPEL5, ZFP36L2
